# CRCGN011_HEPG2_24H:N09

Organism: Homo sapiens
Source: Harmonizome dataset Carcinogenome Chemical Perturbation Carcinogenicity Signatures
Set type: small molecule perturbation
Association: gene-small molecule perturbation associations by differential expression of gene following small molecule perturbation
Measurement: gene expression by L1000 assay

roxarsone 9.95 um perturbation at 24 h in HEPG2 (Carcinogenome)

Increased expression (107):
CIAO3 PNKP INTS3 MYLK HERC6 INPP4B P4HTM ABHD6 VGLL4 GATA3 DHDDS GPATCH8 LYRM4 SPRED2 SYF2 MATN4 GRB10 GADD45GIP1 CCNA1 SMCO4 CTSL MORN1 GTF3C1 CRYL1 COL11A1
DNAJC11 CLCN7 LGALS9C ZNF629 NBAS P3H1 PALM AP1B1 TNMD NOSIP MECR BIRC2 CKAP2 TBX19 NOL3 GSTZ1 BIRC7 DYRK3 SLC66A2 GPER1 RPS6KA1 DECR2 VPS45 LOC122526780 PHB1
LUC7L NDUFA7 IFT140 MTMR14 AMDHD2 ISG20 CCDC106 TFAP2B MAST2 SRC ADPRM TERF2 RBPJL CLPP CHPF2 RUFY1 HMGCL TIMM44 BCR ALX1 CBY1 HAAO PMF1-BGLAP TMEM43 CYP2W1
SLC50A1 MFAP2 UCMA TARBP2 DUSP2 POLL ABTB2 ARHGEF18 KCNH4 ZCCHC10 MLST8 EMC3 COL11A2 CD52 TRIM25 ATG7 SSTR5 FOXK2 CCL27 TBL3 TGFBR2 BPHL DYNC2H1 DHX58 VRK3
KLHL1 ELSPBP1 WDR6 ACADS TIPRL DUX4 TBXT

Decreased expression (53):
IARS2 PCNA THAP11 KDM3A TARBP1 NUP93 LDHD TNFRSF21 C2CD5 EIF5 CRK MAPK13 FGFR4 ST6GALNAC2 PECR NT5DC2 CCNB2 GNAS RNF187 ATP6V0B HNRNPA2B1 ERC2 TENT5C DSTN FOS
DHRS7 LSM6 H2AZ1 ZNF586 SUPV3L1 PIM2 VOPP1 LSM5 KBTBD2 EGLN1 HEXB NOP56 RCOR3 MAP2K1 DIXDC1 PMS2 PTPN1 SSBP1 GRN PANK2 RPH3A CDC25B POLG2 SEC61G MT1G
PLK2 CCNH SLC38A2
